Organism: Homo sapiens
Source: Enrichr library RummaGEO DrugPerturbations 2025
Set type: genes differentially expressed after treatment with a drug or compound
Resource: https://rummageo.com/

Up-regulated or higher (1409):
KRT7 MLKL STK17B KLHL35 NCOR2 SPATA6 ZBTB8A ZNF175 PTX3 RRAGC GPC1 MID2 AHI1 EPG5 TMEM100 HGSNAT ANKRD2 COL7A1 CSTB STARD9 RHOQ KCNK6 FSIP1 DIP2C TMOD2
PRKACB PARVB SMAD1 CFAP47 TMEM268 FOXJ2 CD55 ABHD5 NOD1 RPL13A LURAP1L OXTR ULBP1 TLE3 TRIM25 FGF13 XIAP GRIN2D NOTCH2 SLC1A5 SRPX2 TFPI2 MARVELD1 TCEAL1 TUBA1A
FOSL1 CIMIP3 GCC1 CCDC112 ESAM ARMC3 QPCT TRIM65 ATG13 LTBP3 TRIM44 MMS19 TRIM6-TRIM34 RAB23 FSTL1 CRISPLD2 COL12A1 STX1A PIP4K2A TBXAS1 PLEKHA6 FIBCD1 CLDN12 CYTIP CDHR3
MBNL2 RAB11FIP2 TRAPPC10 CRTAP CCDC91 DCAF12L2 MAP2K6 TSLP ANKRD26 USP54 KDSR SPINK5 ANKS1B CD47 CD36 ZNF577 NME2 LAYN TRIM8 CDKN2B GABRR1 TEC ZDHHC2 IFNGR1 GLIPR2
TM4SF19 SMURF2 PHYHIP BEND7 BTRC ST3GAL1 ZSWIM6 COPZ2 ZNF618 FAM13C RUNX1 PNKD P4HA3 ELF4 SPTLC2 PHF10 SH3GLB1 ZNF615 CLSTN1 PRKAG2 SNPH GNG3 GPC4 FTSJ1 OXCT1
RETREG2 ANKDD1B ZNF436 SLC2A12 NIBAN1 SLC26A2 ARAP2 PHYHD1 PLAAT4 ZNF181 CNTN6 CDYL2 FLNA LIMS2 FGF5 MPP2 PLEKHO2 SELPLG CA13 CCDC85A PLEKHA7 PLEKHG4 OGA ZNF888 PDGFA
SSX3 ZNF304 PRNP TNFSF15 MTMR3 GLMN SERINC3 MATN2 PCNX2 STX11 IFI35 ITM2C GPR17 GUCY1A1 BANK1 ZMYM5 BMERB1 CDH2 GNA13 PLCB2 NLRC5 PCDHGA5 CEP89 PPP1R3C BLCAP
SCGB1D1 ZNF83 DAW1 CCSER2 RBM44 WFDC13 SH3TC2 PTPN12 SPTSSA ACTN1 TNFAIP6 HIPK2 GNAI2 SPAG16 ARPC1B ALDH3B1 PXK FAM53B F3 SLC66A3 CARS1 SLC35A2 PTPRM TNKS2 CYP2R1
DLG5 GASK1B RAB11FIP5 ZNF512B CHRNA9 PIERCE1 BTN2A1 INPP5F ZNF621 ATXN2 CAPRIN2 TLCD4 DTNBP1 SPRED3 CUEDC1 JPH2 SORBS2 ZBTB21 ZNF365 ABCC3 MAP3K2 ATP6V1G2 KIF16B UNC13D ATP6V1G1
CCNO DNAAF4 ZNF749 ZNF883 GFPT2 FYRD1 OLFML2A SPATA31F3 TCEA1 NRBF2 SPOCD1 TTC39B EIF4EBP1 GNG12 SLC35C1 ZKSCAN4 IKBIP BMP1 DYNLT2B ZNF584 EHD2 COL4A1 USP4 RPS6KA4 ANKRD13B
TTC19 HBEGF MTMR2 DORIP1 CABLES1 JRKL WASHC2A GTF2IRD2B STC2 RPL38 ZNF284 IFRD1 BCL2 SPINT2 ATP6V0A4 CACNG4 PLAGL1 HACD1 LRP11 IFFO2 BTN3A3 FHIP2A GPR107 CDC16 TMEM243
DMAC1 ZNF585A TM9SF2 IL7R LARP6 IQUB PLEKHM1 CAVIN1 PPP1R26 POSTN PTCH1 GAL3ST4 ABHD16A DNTTIP1 PLCXD3 VIM C19orf33 UBE2H PCMTD1 KRT34 CTAGE15 KRT80 SLC9A9 PLCB4 PLXNA3
AGAP1 ASNS ADGRL3 C1R G0S2 ARL6IP5 CCDC71L ASAP2 CPA4 RFTN1 RBMS3 ZNF354A CUX1 HMGA2 CCDC7 MYL9 WBP1L BOK SERTAD4 MTURN CEBPB KCNJ2 XPOT HECW2 FAM222B
BRIP1 SP140L STK32C MDGA2 ADO SLC25A28 SNX12 KCTD16 BEND6 EHBP1L1 ARAP3 PCDHB12 FBLN2 TUSC1 TPD52L2 ZNF766 SIRT2 MILR1 CUBN DLGAP1 RAB22A AMZ1 KCTD18 PPP1R11 ITPRIP
ADAM12 ITGA3 ZNF184 KLF12 CD274 CAMKK2 DNAJC12 FSTL3 IGFBP5 EZR LDAF1 TMEM185A BEND5 HTR1D MARS1 PTGER2 MORC3 CEP41 TIPE3 MUC5AC AFF4 SPTB NAGK F8A2 HMGN4
MEF2A NCAPG TLR2 CUTA ANKIB1 OSBPL6 PCDH1 FAM174B GPRC5A BRPF3 CSDC2 RSPH3 ANKFN1 L1CAM LMLN SLC38A9 STAT2 COMMD6 RORB GGACT RAB33A CSGALNACT2 CMKLR2 PRR5L PLAUR
ADARB1 IGFBP6 KRT81 ZNF449 BBS9 HEATR6 CSPG4 ERP29 GNAQ SLC2A1 CEP290 NUPR1 ZNF701 PYCR1 GPR173 RNASE2 RHOJ SSPN ADAMTS15 C6orf141 PSORS1C1 KHDC1 MAPKAPK3 SEZ6L2 ASPHD1
TSPAN5 EVA1A BICRAL A4GALT GRIK5 ZSWIM9 SDCBP FOXE1 MAP4 SH2D5 MAGEA9 TDRD3 MTCH1 IFIT3 SPEG SLC41A2 ARNT2 DNAAF9 SLC1A4 PHF11 DNASE2 SPAG9 CDCP1 AFAP1L2 PEAR1
OGT TIMP1 CTSA CYP27C1 CFAP161 ASB5 LRRFIP1 CCDC102B MAGEB17 DNPEP ORAI2 OSBPL1A PHC1 STAM2 KLHDC7B PRKCA COL4A3 CFAP300 ANKRD42 PGAP4 ATP8B2 BPNT2 LRRTM4 PLCD3 SH3PXD2B
ARL4C RIMBP3 ZNF717 FYN C22orf23 CD68 APBB2 RPLP0 ANKRD29 C17orf67 ABLIM3 TMSB4X SMIM3 NALCN ZIC2 SYT1 MORC4 IRAK2 TTYH2 SERPINB7 CDR2L LONRF2 WASHC2C ZFP69B SLC8A1
ABHD15 QARS1 C11orf68 NIM1K DIAPH2 TRIM9 SH3RF2 RNLS ARRDC2 MLPH CTTNBP2NL DSE L3HYPDH NNMT TCAF2 RNF19B COL11A1 RNF217 ATOSB IRF9 RORA VPS26A P4HTM CCDC6 CD109
PPFIA2 TAB2 ZIK1 NLRP13 MMP28 REPS1 ENDOD1 ZNF432 SPRED1 SVIL FYB1 PPM1E OPTN CLBA1 PFKP SLC37A3 WDFY3 SNN SCN10A LIG4 LRRC4C ZNF25 ADA DUOXA1 CD58
VLDLR CELSR1 KCTD1 COA8 HS1BP3 CNPPD1 LRFN5 IL1B MN1 PI4K2A GOSR2 ARSI FAM110B ZNF404 ZNF582 MAPKAPK2 SYT9 COTL1 RTP3 CCZ1B COL4A4 DOK7 RPS18 TIGD7 NHLRC1
LDLRAD3 GLT8D2 COXFA4L3 SHISA4 UACA VNN1 KCNA2 PLPP1 GNAT3 PHLDA2 RGS4 NFE2 BMP6 ZNF132 MYBL1 PTPRB FZD2 ABCC10 PDZRN4 DAGLB FJX1 ARHGEF2 PPP1R9B WFDC3 MSRB3
DPYSL2 GPR176 CDC42EP3 C1QTNF1 TPBG PRDM11 GARNL3 KCNN4 COPA ZNF416 KCTD7 SPON2 LRRN1 NUDCD3 PTPRR GPR153 FLOT1 LRRC70 KCNS1 ZNF438 WDR25 TLN1 DIO2 PCDHB11 BHLHE41
DZANK1 LRATD2 GARS1 IFIT2 IGF2R VEZF1 MYO9A TRIB2 SORCS1 TAF1 LGALS1 SLC25A29 RAB29 PKD1L2 TMEM217 SAMD8 BTN2A2 KLF2 NCR3LG1 CABCOCO1 ZNF134 AXL NPEPPS COL3A1 TTC3
BTN3A1 KRT83 HS3ST1 ERAP2 CDK19 ZNF543 LRRC15 TOM1L1 COL21A1 LAMA4 BIRC2 OAS2 ABHD14B CCN4 MYL7 PPP1R18 WDR13 CALCOCO2 OR51B2 FAM229B TWSG1 DOCK9 HLCS TLR6 SEC61A2
PBX3 ZC3H12C TIMP2 ZC2HC1A TBC1D16 GPR180 SUSD6 SNX18 ZNF460 PCDH10 NFIB MOK SAP30BP STAM KIFBP AK5 DTHD1 TBC1D20 ENTREP1 GRID1 VTI1A TCTN1 HHAT TXK PEA15
TCN1 CD164 PTEN SOCS3 LIX1L PXYLP1 ITGA4 ITIH6 RRAGD WASHC3 F2RL1 POTEI RBMS1 EPSTI1 ARHGEF40 TMEM248 ZNF880 SLC7A1 ZNF385B ATP8B1 SLC30A4 SPATA4 IFIH1 PODXL SYNE2
NALF1 NTRK2 PLPP6 RAG1 ZNF462 IGFBP2 HIVEP2 MMP24 SLC7A11 CRCP TNNC1 RUNX2 GNG2 FAM171A1 PLXNB3 FERMT1 ABHD17C FOXS1 RHOC SLC35F6 TSC22D3 SELENOW DDX60 SLC25A12 TMEM65
KLF4 RAB5A FOSL2 TLCD5 CCDC107 SH3BP2 TMEM116 KCTD14 ITGB4 MTMR6 ZNF841 LRRC32 KCNMA1 LGALS3BP ARHGEF12 PRTG AKR1C3 DHX40 KCNH8 MFSD2A LMOD1 F2R TMEM43 SOCS2 RETSAT
ARHGEF3 NAMPT BMPR2 AMIGO2 AFAP1 CEP250 RASD2 PMS2 NCS1 ZDHHC14 ASB13 CCL2 C6orf89 CDK5R2 SARS1 CCN3 ZNF84 AMTN RNASET2 NACC2 ZNF575 DEPP1 SMURF1 ZNF829 TCTN2
SYT12 PTPN14 KCTD12 CCRL2 PRPF18 KRT86 PTPRA APOL6 MUS81 TRIM38 TRIM16 JTB CTBP2 RNF213 S100A6 MICAL1 UBE2Z SSH1 COG5 PRDM1 ARMCX2 PSME1 TFAP2A RNF150 FRMD6
TAGLN RAET1G ADGRB2 HOATZ SPIRE1 SYDE1 SLC12A6 FOXO6 INHBA DGKH PYGO1 KAT6B MOB3B SRF GDE1 CLTCL1 TPRG1 FANK1 NLGN1 IRS2 RNF38 MAP3K7CL ACSL5 PCDHGA1 ABR
EFHB MARCHF4 RXRB GPR158 ALKBH3 CTNNA3 NIPAL4 ATP8A1 SMIM29 FXYD5 CDA SQOR NRXN3 VN1R1 ANKRD34B KATNAL1 RAB2B HTR1B TCHH TMEM263 NMU TCEAL6 DSTN AMPH SMG7
ZNF805 PIGT NEBL CHAC1 ZNF773 USP49 AXDND1 TSC22D1 RAD50 SYTL3 PRAF2 TUBE1 CEP112 SERPINH1 ADRB1 SAMD13 ARID1B PLK2 RDH14 ATRNL1 ERGIC1 ZNF320 APOL1 ZNF429 SRGN
OSBPL7 ETS1 BNC2 ITPR3 SLC9D1 NANOS1 GFOD1 PLA2R1 ZFYVE26 LRRC49 RHOG ADORA2B TGFB1I1 ZNF665 MMP7 RAD51D JDP2 PCDHGA7 RAB31 ERCC5 ABHD12 VIT MTHFD1L NXF3 OSBPL10
TRIM56 CYBRD1 PRTFDC1 ZNF345 COLGALT2 CT83 SUSD5 PIEZO2 SSX4B ZBTB47 TMEM120B PLCE1 TBC1D22B RELB KLF7 UPF3A C6orf132 PORCN CADM2 SEMA3A ANKRD18B ELOVL5 AFG1L SNX19 ZNF570
HLA-E BTG4 LYPLA1 C1orf216 COL1A2 MGAT4C CAPN2 SH2B3 ZFAND3 STX2 GALNT3 CFAP36 ZNF528 ADCYAP1 TSPAN2 ZFP30 CEP295NL KIF27 SPX LY96 CARMIL1 KLF6 FBXL17 JADE2 CDC42BPB
SLC39A7 PRMT2 F8A3 EDIL3 DNAH7 PINK1 ANKRD40 VCL USP25 CLCF1 ATAD1 DDR1 AGPAT4 CBX4 CHST11 ZNF610 P2RX1 MKNK2 CACNB3 TMEM44 MMP25 ZNF816 ARHGAP23 RHOBTB1 ANGPTL2
ZMYND11 ADTRP GNG11 GRB10 HLX PARM1 CREB3L1 DHRS9 TMPRSS4 COL16A1 TACC2 NDRG4 ECM1 SPRY3 CLIP1 ZNF550 DZIP1 ZSCAN9 ANO10 TPGS1 EMP3 ZNF569 INKA2 ACKR3 BCLAF3
WDR11 MGAT4B VSIG2 LRIG2 MAX EXD2 PTHLH SP100 OLFML2B SGMS2 TRAF6 BAZ2B WNT5B WDR19 NFIX ZEB2 CCDC90B RAB12 PLXNA2 CSRNP2 IDS NRG3 PLEKHA1 PLXDC2 MB21D2
CD63 CDC25B IRAG1 ALOX5AP EYS CYP1B1 DNAH3 UFM1 DCBLD2 ADRB2 STK10 PLA2G4C PDLIM7 ABL2 PAPLN PGAP1 SEMA3C PARVA FBXO32 C10orf90 CAVIN3 PRSS12 STK36 IQSEC2 MTCL1
MTHFD2 CFAP144 ZIM3 OSR1 STAMBPL1 PAPPA TCEAL4 COG6 ZNF608 CIBAR1 RBFOX2 SYNC TMIGD3 SLC45A1 SLC25A24 COL1A1 ARID5B LAMP5 CYP7A1 NXPH2 ADGRB3 AUTS2 CCN5 PRKAB1 ACADL
TMEM267 GPX8 PCK2 ZYX FBH1 HIVEP1 BTN3A2 IFT46 RAB27B SPRY2 DENND4C NPRL3 WDFY1 AMPD3 PXDC1 BCAR3 LCA5L RASSF6 CYP2U1 PIERCE2 MADD PDXK ZNF32 STK38 TAC4
PRKCE SMPX STK39 ANXA1 IRX5 PSAT1 SYN2 DST GXYLT2 ZNF525 APPBP2 TRDN TEX48 STK32A GBP4 BFSP1 ZNF487 TTC17 ERN1 ZNF350 ITPRIPL2 FRMD5 AHNAK2 ZNF697 LRIG3
CNPY3 TBC1D32 RAET1L LDB2 TULP4 SERPINB8 SMARCA2 RIMS1 ZNF501 ZBTB7A CNIH3 KIAA0408 FBXL2 LRIF1 FREM3 CD44 NOX4 ZNF585B DBNDD2 GNA12 CNN1 THSD7A ATP2B4 SAMD9L HKDC1
SEC63 DNAJC10 GLI2 NELL2 SPARC NTN4 CPEB2 ZNF425 TCP11L1 ITGB1BP1 ZSCAN26 THSD1 PXDN MAPKAPK5 COG1 B2M AXIN2 ADGRA2 STAB2 NR4A3 SPINK13 DTX2 RUFY2 SSX4 ZBTB14
TRPM2 MORN4 NUCB2 NT5DC3 METRN WFDC10B PLAT SERINC1 CGB2 TIMP4 ACYP2 PRKG2 KRT16 GREM1 DDX53 RNF130 MAP3K3 STIM1 MB ANKLE2 KIRREL1 ADAMTS5 NAXD WIPF1 KLHL28
MAGEA9B RIN1 SEC14L2 CHSY1 TMEM17 SYTL2 DKK3 ZNF383 COL4A2 PTGS2 ZNF548 ITGB3 HS3ST5 CORO2B SLAMF9 LUZP2 SLC38A5 CBR3 WNT2B ZNF613 OGFRL1 HSPA13 ATXN7L1 CLIP4 SNX6
ZNF514 GDI2 ZNF529 UCN2 CCDC40 SLC6A9 SLC22A3 ZNF503 TNFSF8 HDAC9 CCDC9B RRAS TTC9 SLC41A1 BCAS3 C3AR1 ADCY8 ABRACL RASEF KIF3C LHFPL1 ZNF836 CPLANE1 LRRIQ1 KCNQ5
MYOF ADAM19 MTCL2 AKAP12 NAP1L1 MIB1 RCAN1 RNF41 PFKFB2 EEIG1 CIMIP6 CYP2S1 EXOC1 TRAF1 UBTD1 ST6GALNAC2 LFNG PLAG1 MAML2 AARS1 SLC6A15 ZNF816-ZNF321P CHCHD7 DNAJB4 SHOC2
FLII MEAK7 PRICKLE1 ZNF419 DCLK2 CLEC12B SLC5A12 ACSS1 PGM2L1 C6orf58 CLIC4 LHX8 ETV6 TK2 DOP1B FOXC1 SLC22A4 RUFY1 CAMK1D OR2A1 RPS20 POT1 DUSP7 ZFP36L1 PDCD1LG2
ABTB2 CCNJL YKT6 TRIO ZCWPW1 VSTM5 ALDH1L2 TANC1 SQSTM1 ZFP62 PKIA DAAM2 RNF6 WDR37 ARHGAP21 CREB3L4 MICOS10-NBL1 LTBP1 ZNF616 COMMD7 SGPL1 GAB2 ZCCHC24 PHGDH LRRC8C
METRNL DYNC1LI2 TMEM26 SRC NPHP1 CIMAP3 SAMD9 AFF2 TMEM154 SHISA5 PIBF1 ZKSCAN8 VXN RTN4 ZNF274 SLCO6A1 MTCL3 RAB39B NAALADL2 RASSF4 ENTPD4 CLHC1 FAM24B ZNF777 ZG16B
ITGB8 ZNF322 MVP AMZ2 FARP1 RSAD1 HERC4 PARP3 AK1 COL28A1 ARMC9 RAB18 ATL1 PRICKLE2 BLTP3A HOMER3 RRAGB CATSPER1 TMEM158 HBD ZFP90 GNB4 GUCY1B1 SACS DHX34
DNM3 SMG9 NAV1 ULK4 LOC102724428 RCN1 LIF CAV1 PMAIP1

Down-regulated or lower (937):
IL4R COX4I1 DUSP4 COQ3 FRAT2 PGF SDHA FBXO43 MIEN1 TGIF2 HOXA1 SLC25A42 H4C15 LYPD6B IFI30 ZSCAN2 CFAP20 PNMA6A SH3PXD2A WDR59 CTXND1 MYO1D PDHX TDRD15 PTGES3
PCCB TUBG1 PSMB4 RPL7A SHF OTULINL DNALI1 ATOX1 BHMT2 LEAP2 CLRN3 OCA2 PDGFRA MECOM GLTPD2 PROC HSD17B2 TMEM98 TRPC4 MAP3K15 PEBP1 VAV3 TOMM40L PLD5 F5
TUBB4B APOM MPV17L2 RPA3 SPINK1 LIMD1 KLHL23 DMD SLCO4C1 TSPAN6 AGAP2 B4GALT3 ZG16 SMARCB1 PIAS2 BLTP3B NUDT12 RCC1 CYB561 AHSG PZP ONECUT1 CA4 SLC13A5 RCAN2
C1orf115 FXYD2 KCNK9 CXXC1 RASGRF2 LAMC1 FES HSD17B4 PYDC1 DOCK8 SLIT2 EPHX2 DYNLT5 AGMAT BCL2L14 HMX3 APOBEC3G APOO APOBEC3C CLDN1 AHCY ATPAF1 ZNF281 DDI2 OTULIN
SDF2L1 CDC25C CCNA2 GCLM SOX21 SLC20A2 SLC30A10 MPC2 FBXO22 SLC68A1 CTSH PDK3 CORO1A SMAP2 SLC7A8 SLC6A19 IL1RAP SDR42E1 CNIH2 APOE MSI1 NPC1L1 DCAF4L2 UBB HADH
SEL1L3 CYREN AMDHD1 FGA ABCD3 CMYA5 GLYATL1 GATA2 ABCC6 DNAJA4 PMFBP1 ATP6V0B RTN4IP1 PLK1 GPX3 ARHGEF39 H2BC18 ANGPTL3 CATSPERB RGN MARVELD3 ABCD2 CCDC69 MAOA ARG2
FAM234B CYP2J2 H2AC11 JMJD4 HMBS COL22A1 HLTF TRIM59 MAGEA8 HSD11B2 OIT3 ZNF684 PRKAR2B RAMP2 SNX10 NRDC GALT TBC1D12 CYP2B6 MCM7 DHODH TRPV4 SEPSECS ENTPD5 PIR
FGF12 PRSS16 PIF1 PATJ DBH APOC1 EMC8 SULT1A1 SOAT2 TMEM220 SPRY1 ALKAL1 HCAR2 NIPSNAP1 GTF2H2 CCNI UBE4B SERTM2 NDUFB9 METAP1 ETFB EXOC6 SOWAHB PGAP1 C8A
H3-7 DLC1 PDE9A ZNF232 RBMS2 LRRC28 KDM1A KIF21A PDE4B SLC25A15 ACSL6 RIBC2 PHGDH CMC2 CERS4 ZYG11A L3MBTL3 AMBP SORBS1 TENT4B ADAMTS19 ADAM22 FBLN1 OR10AD1 EXOSC4
LRIG3 ENSA NAT8 PARD6G PSMD4 LYPD6 DMGDH GCHFR CD302 ACOX2 M1AP VSNL1 CD7 MRPS15 PI4K2B CALR3 PABPN1L ZNF764 MANSC4 ADGRV1 SLC38A3 CECR2 SLC6A11 SEPHS2 FAM169A
TJP2 TBX2 DLL4 SPA17 ADH6 GATA4 BCO2 KRT23 KDM8 MYORG TOE1 GOLIM4 CRB2 SLC43A3 ABCB1 CER1 TMEM97 AS3MT CGN KRTAP7-1 ZDHHC23 CORO2A CCDC125 DPYSL5 RNASEH2A
CDC50B PRRT1B MND1 GPAT2 OLFML3 FAM162A RUMY4 MMAB ATP2B4 TCF7 HOMER1 PIP5K1A CAMK2D TMEM256 H2AC4 ARHGAP19 PROZ TRIM26 STARD10 BDH1 ORMDL2 SALL1 SELENOP BMP2 CA2
KCNAB1 SIK3 CEP85 HIC2 MAGEB3 NLRP1 PALM3 KRTAP11-1 YWHAE PURG H2BC4 NCAPG2 C5 CTSV GALP ETV1 MTMR10 HNF4G CABLES2 SULT6B1 CUX2 TSPAN9 SERPINF2 FZD5 CYP39A1
PDZK1 ARID3A HLA-DRA NR6A1 H2AX APOBEC3D WRAP53 FGF10 HSPA4L PRKCZ ATP6V1A FRY SARDH CISD1 HDHD2 MAGEB2 COQ8A MYO18A GK PSMA4 NUP93 TMEM170A MVB12B ADCY9 FST
NPR1 TBCA FMOD SLC19A3 ST6GAL1 KLB PCP4L1 MERTK PLA2G12B PER2 FURIN EMC2 CPOX HDHD3 TRIM15 SCIN CXCL16 FGL1 POU2F1 STX17 EHHADH HGD LRG1 OSGIN2 PYCR3
SIMC1 KIF1C NQO1 MTARC1 RBPJ VANGL2 SMC4 UBL7 AP1M2 ATP7B A2M DAPK1 FREM2 PRRG4 DOLPP1 TMEM176B RALGAPA2 TAL1 PLEKHB1 CPA2 KIF5C HIGD1A USF3 PSMB3 GPAM
RSL24D1 CDIP1 GMDS CEBPA NDUFS6 POLA2 TMSB15B CCR6 C3orf22 IHH STOML2 ACTL7A PDCD10 P2RY6 SPRY4 TRIM71 MYH4 PPP1R13B ESRRG MSRB1 SERPINA5 SERPINF1 TAFA4 MGAT4A LECT2
SLC7A2 RSRC1 SERPINA4 B4GALNT1 LIN7A ANXA9 SMIM32 LDLRAP1 RDM1 GRID1 ETNK1 MRFAP1 RCCD1 LRP6 HDIP1 H1-2 GINS4 BCHE H1-1 ALDH3A1 FAR1 PSRC1 PAIP2B HHEX HIRIP3
PON3 FBL PUF60 EPYC SIVA1 GRB7 GCNT2 ALDH8A1 NR5A2 BTNL2 FGFR4 HUNK ATF7IP2 CRELD2 TAC3 SLC22A10 SMARCA1 RBPMS2 CCL20 SDC2 CELA3A BRDT ADIPOR2 HSPA12A XRCC3
XAGE2 DENND4A HAAO BMP8A CMIP TRPV3 APRT ZCCHC4 ORM2 SLC5A4 MRPL16 FYB2 SERPINA1 HS6ST1 GNAZ C11orf16 HDHD5 GPR171 NDUFC1 CHRD ITIH2 SP4 COLEC12 CRCT1 OLFM2
OXCT2 STAU2 APCS FABP1 PRSS3 EFHC2 TC2N MYO1A PLS1 NUP210 ACY1 SMIM20 H2AC7 ANO4 BIN1 THBS4 MPZ SALL2 MOGAT3 RSPH14 ELOVL2 MAFB PCDH17 ANK1 CLDN6
KCTD6 GTF2H2C_2 CD8B FOXJ1 NINJ2 TMEM168 CLTRN KCNAB3 TMEM74B TBC1D31 NCAPH2 SPSB4 VEGFD LRP8 PIK3C2G SERPINA10 BCL2L1 HOOK1 MED27 COLQ UNKL ARL17B TRPM3 MED11 DRC7
ASRGL1 ZNF771 NID1 RBP4 GTF2H2C IL12A VPS25 DIPK2A TMEM106C MATN3 CYP26B1 MTTP CDO1 ALG12 BICC1 PLEKHH1 ABCA4 GLDC CYP1A1 KLKB1 DPH6 CCL15 COL14A1 MEIS2 F13B
MIX23 ZNF689 FMO1 NR1I3 MGAT5 RNF19A IL9 PGLYRP2 APOBEC3F GPNMB DIP2B PSMB6 PHTF2 NEDD4L SAA2-SAA4 PREX2 GPR88 APOH STEAP1B SAA4 DUSP6 LRP12 UGT2B4 WWOX CPLX1
ANKEF1 FASTKD3 SLC25A5 FGB MED31 SLC25A11 ETFA PGP SEMA7A TRNAU1AP PPP2R2C FREM1 GSTM3 PMF1-BGLAP NUDT1 FGFR3 CXCL1 SYT2 MLLT11 AIFM2 TIPE1 C8B SINHCAF ADAMTS1 LRFN1
SCARB1 GREB1 ST3GAL6 SPAG5 PTK2 ESRP2 ELL2 TPI1 PPP6R2 PAH GAS2L3 ADRA2C COA4 PSMD11 PPP1R1A APOB TF CCDC152 DIPK1B DENND1A TBC1D30 VPS13B PHB2 GDF7 GRAMD1C
TXNDC17 DECR1 MUC12 AURKB TNFRSF10D MRPS35 SLC35D1 PRR5 MAP7 GPR119 GSR NTS RND2 SACK1D NOMO3 PPDPFL SERPIND1 TNFSF9 RLN2 PITRM1 IGFBP3 CAMKV CCNF PRAME ZNF160
TTF2 BMP8B UCP1 BAIAP2L1 EIF5AL1 RPS6KA1 LNX1 GCSH ARHGEF26 WNK4 MRPL30 H2AL3 CPM NDUFS2 ZFPM1 THPO PTPRC MBOAT1 HOXC13 SLC16A10 GABRA4 ATP6V1C2 MAGEF1 ASF1B TRIM40
KNG1 NIT1 SPATA16 COX6C B4GAT1 CTTNBP2 MRPS9 DUSP9 PCOLCE2 HDAC3 ANKH DSG1 MTSS1 POLR2C WDR18 PLCXD1 SCAPER EMC6 COX7C GOT2 BMP4 RPRD1A HPX GAS2 SLC2A2
LPL PALMD GRHL1 CFAP43 DHX15 CNTNAP5 RORA GMNC CLU RAPGEF5 FBLN5 MACROH2A2 OXER1 OTUD7B ST20-MTHFS NREP H2AP GPC3 GNG4 TRABD2B ZMYND15 UXT ACMSD MTRR BUB1B-PAK6
MMP16 FLT1 HCAR3 PAGR1 CENPS-CORT PNPLA3 KLF5 OTC TMEM45B CCDC167 PRDX2 DSCAML1 TOMM70 OSR2 SCML2 MASP1 ANKRD46 TMCO6 ATAT1 CPB2 NUDT16 NRG4 ABCB6 NCALD ITGAL
TAB3 TIPARP STOM ENAM SP8 GNAL DEPDC1B GCH1 NUP88 PIMREG GYG2 CRYBG2 CPNE1 ETV4 GIPC2 TRIM14 DCTPP1 CTNND2 RIDA ASGR2 PNMA3 STXBP5L MAD2L1 APOA2 CCR3
RBIS RAB36 TTC6 BLMH SLC19A2 CMTM8 PSMB2 PHLPP2 APOBEC3B CLDND1 KIF5A EDNRB EXOSC9 NFATC2 IQGAP2 GJB1 ITPRIPL1 SERPINA6 PTGDR2 GC MED30 RRH CCDC38 ERO1B SLC45A4
FOXA3 COX17 PSMD3 ANTXRL LGI2 FAM13A TMEM176A ORC6 PRR5-ARHGAP8 APOA1 FCER1G ERVMER34-1 SLC10A5 LGALS8 PRMT7 SYN3 SELENOT LYG1 H2AC20 FOXA1 ORM1 KANK4 RSBN1L KCNK5 MARVELD2
PHKA2 POLN SHMT1 APOC2 ISX GPR160 CCR1 TTPA GRTP1 UPK3A BEX3 AGTR1 PON1 MYH10 FAM20A EARS2 CDX2 CCNB3 AIFM1 MPP2 CHST13 SMN1 TLE4 GALE KRT222
FGF19 SH3BP1 SEC61B DNAH11 SYTL5 GMPS PCDHB16 TLCD1 SLFN13 CENPH NUDT7 PHEX SCAMP5 WFS1 AIF1L RHOH KIAA0040 PDIA4 FGFR2 SLPI C2CD4B CTNNBIP1 MRPL52 SRR ENPP2
NDUFB4 PPP4R4 PRDX1 SLC35G1 NDRG2 DHRS3 MISP POLR1A USP43 MIS18A COL5A3 SCML1 CCL14 CADPS ZBTB16 LAPTM4B ADGRG7 MEIOC DKK1 TLL1 CPT2 KIF22 GPX2 DEFB1 CEP72
SULT2A1 RAD21 RPGR C2orf72 SOSTDC1 CRIP3 SLC22A9 UNC13C LCMT2 CCN2 PIM3 SNRNP48

Gene set: GSE158458 2 V 1 SORAFENIB HUMAN
Study: GSE158458
